RHNO1
Homo sapiens, Harmonizome dataset CM4AI KOLF21J CRISPRi Gene Perturbation Atlas

RAD9-HUS1-RAD1 interacting nuclear orphan 1.  (NCBI Entrez Gene Database, 83695)

Set type: gene perturbation
Association: gene-gene perturbation associations by differential expression of gene A following perturbation of gene B
Measurement: gene expression by RNA-seq

Increased expression (246):
PASD1, EGFL6, NLRC4, SLC5A7, EGFLAM, ENPP6, TUBA3D, AMBP, PSKH2, APOBEC4, PRR4, PON1, RFPL3, BATF2, ASCL2, GAD1, TGM7, TMPRSS13, MYO16, KRT72, SLITRK1, PSD2, PRR15L, ADAMTSL2, COX8C,
SYT3, LGALS4, HASPIN, LTF, PRSS36, CIROP, GABRA6, SPINK13, TREML1, SPEM2, SEPTIN12, ACVRL1, CRX, SMIM40, UMODL1, LCN12, BAAT, SEPTIN8, C11orf87, ASDURF, ADAD2, ATOH1, JCHAIN, SPAG8, STAP1,
RAMP1, SPMAP1, EMCN, CATSPERT, RNASE6, RBP4, TMA7B, ITIH2, CFAP299, GATA5, H4C14, GYS2, LDHC, ALDOB, GSTT2, RNF39, DLL4, RSPO1, MEOX1, CD48, OR8G1, DOK7, TEX101, CLDN2, SMPX,
LRTM3, TMEM235, GZMM, GDF9, GPR83, BLNK, GTSF1, CCR4, EXOC3L1, INSRR, CLEC6A, NTRK2, CFHR4, HCRTR1, DCAF4L1, PCDHB6, CCNB3, OR10A2, TMEM100, OR2J3, TYRP1, PTH1R, SPATA31A6, MLN, ABCC9,
FIMP1, STX11, SLC26A1, HPCAL4, TMIGD1, HEATR9, BEST3, DMTN, QNG1, MAP3K19, CAMK2B, GABRR1, DRD1, COX7B2, TAT, SERPINA5, PPP1R14D, DRD2, AQP6, PDCD1, DYTN, TP53AIP1, AKR1B10, ERICH4, ERICH6,
NOG, DYDC1, AQP2, THBD, PDZRN4, GSC2, KRTAP10-7, PLA2G2C, ESPNL, GJB6, ADAM18, CNR2, MB, GALNTL5, VAV1, XIRP2, TTC16, ASTL, PRR33, ITGA11, SLC17A8, AMN, NT5DC4, CLEC9A, DMRT1,
OR52N5, CD34, ANKRD33, MMP12, MMP13, CEACAM20, LHB, DUOXA1, TMIGD3, FOXG1, CHRM4, ACKR3, ABCA10, LST1, CD226, EPO, SLITRK6, ADAM20, PLAT, CRPPA, C2orf72, CD52, C3orf49, FOSB, QRFP,
DRAXIN, DNAAF3, ZSWIM1, CD74, SPIN3, VPS37B, LINC02983, CEP95, PIGU, TVP23A, EBF3, ATP8B1, CDKN1A, FAM20A, CNNM3, POLD2, PCBP4, B4GALNT3, CHCT1, NMNAT2, COL4A3, ANGEL1, KHDRBS2, VKORC1, RBM39,
DNAJC21, TAS2R31, IDH2, SLC5A11, KBTBD12, KCNF1, OGDHL, ZNF595, PLAA, IQUB, DPRX, COL11A2, STX8, MAPK6, S1PR2, VPS33B, KIF1B, COL7A1, RGL4, UNC93A, ARHGEF33, SCART1, PYM1, EXOSC6, PSAP,
HNRNPD, DPPA2, BACH1, KDM5B, SLC38A6, ZBTB4, TOMM40, METTL23, FSD1, CHDH, EBNA1BP2, FZD7, EIF3H, CRYGD, GSK3A, EXOSC8, BCL2L1, PGS1, RAPGEF4, CCP110, SKA3

Decreased expression (122):
ALDH1A1, MAGEL2, ADAP2, PCP4L1, WDR87, MTTP, CYP27B1, RAD21L1, OR56A3, PRRG4, PADI3, RSPH1, MYO1H, LRRC43, CCR6, NOTO, MEIOB, SPDYE2B, FAM186A, EIF3CL, KCNH2, CMPK2, LKAAEAR1, TWIST1, KLF5,
GLIS1, DUSP8, CCNB1, ACP7, SPNS2, ATP10B, UPB1, FABP12, NPIPA5, ADAM33, SLC6A12, SLC47A2, RIIAD1, TMEM204, PCDHB9, CD200R1, MED13L, ZFP69, FOXM1, HECW2, LHFPL2, PRKRA, GCN1, MRPS16, PPIL6,
SCARA3, MMRN2, TIMP4, ACVR1C, KIF2C, FLT3, HSD17B11, ALPK1, ELAPOR1, MROH8, ZNF628, TNPO2, TUT1, SLC44A4, APP-DT, FAM162A, FAM91A1, KCNK1, TRPC1, MTPN, MAPT, GPATCH3, RHEB, OCIAD2, LRP6,
CHTF18, RAP2B, TRMT112, CCDC152, SIAE, FAM222A, ZNF784, COL8A1, RASL11A, SPTBN5, IFIT5, PIP4K2B, BBOX1, RBBP8, CRYAB, FAM78A, KRT8, MFF, YTHDC1, AHCYL2, MLLT10, BTN3A2, CAP1, ZNF202, SLC1A4,
WWOX, PALD1, SPINK2, PSAT1, CDRT4, PSMD7, ARHGEF12, CD40, WRAP73, LAPTM4B, RBM8A, FAT1, UBL4A, PARD6G, BKGD, GASK1A, DHX57, SYT12, TNNC2, LYRM2, EHD1, CD70
